# Tan Module Eigengene Expression Profile Across Striatal Astrocytes Of R6/2 And Q175 Mice PMID31619545

Organism: Mus musculus
Source: Enrichr library HDSigDB Mouse 2021
Set type: gene signatures collected for Huntington's disease research
Resource: https://www.hdinhd.org/

Genes (360):
Ablim2, Adam12, Adam21, Adam22, Adgrb2, Adgrb3, Aebp2, Aff3, Ajm1, Ak5, Akap11, Akap5, Akap9, Akt3, Alcam, Amph, Ankef1, Ankrd34a, Aoc2, Apc2, Arap3, Arhgap20, Arhgap32, Asic1, Atf6,
Atxn1, B4galnt1, Baiap2, Bcl11b, Bcor, Brinp1, Brsk2, C2cd2l, C2cd5, Cacna1c, Cacna1e, Cacna2d2, Cacnb1, Cacnb2, Cacnb4, Cacng2, Cacng4, Calcoco1, Camk1d, Camk2a, Carf, Ccdc30, Ccdc88c, Cdh8, Cdkl5,
Cdyl2, Cep126, Chgb, Chrm1, Chrm3, Chsy3, Cldn23, Clip4, Clmp, Clvs1, Cntn4, Cntn5, Cntnap2, Col4a2, Cox4i2, Cox6a2, Cplx2, Cpsf3, Creg2, Crtc1, Csmd1, Cttnbp2, Cyfip2, Dab2ip, Dach1,
Dagla, Dapk1, Dctn1, Ddi2, Ddx55, Dgki, Dlg1, Dlg2, Dlg4, Dlgap2, Dnajb5, Dnajc7, Dock3, Dock4, Dtnb, Dusp7, Dusp8, Ecpas, Efcc1, Epb41l1, Epb41l3, Erbb4, Exosc10, Fam184b, Fgf12,
Fgf14, Fgfr1op2, Fkbp1a, Fmnl1, Fnbp1l, Fndc9, Fntb, Fosb, Foxk1, Foxp1, Fras1, Frmpd4, Fstl4, Fzd3, Gad2, Garem1, Gas7, Gcnt2, Gga3, Glt8d2, Gmeb1, Gnal, Gria2, Gria3, Gria4,
Grid1, Grin1, Grin2b, Gripap1, Grm7, Grm8, Gucy1a1, Habp4, Hdlbp, Hic2, Hirip3, Hmgcll1, Hs6st3, Htr1b, Htr1f, Iqgap2, Iqsec3, Isyna1, Jarid2, Jph1, Jph4, Kat2a, Kbtbd12, Kcnd2, Kcnd3,
Kcnh7, Kcnj2, Kcnma1, Kcnq5, Kctd1, Kctd16, Kdm6a, Kdm7a, Kif3c, Kif5c, Klf9, Krt222, Krt77, Lgr5, Lmo7, Lmtk2, Lpl, Lrp12, Lrp1b, Lrrc7, Lrrtm3, Lzts1, Madd, Mak, Mal2,
Map3k12, Marchf11, Marchf4, Mark2, Mbnl2, Mchr1, Mctp1, Mllt3, Mmp24, Mpz, Msl1, Mtcl1, Mtrex, Mtus2, Myh10, Myo1a, Myo5a, Mzf1, Nbea, Ncoa5, Necab1, Nedd4l, Neto1, Nfatc2, Nfx1,
Ngf, Nhsl2, Nin, Noct, Noxred1, Nr4a3, Nrg1, Nrg3, Nrg4, Nrxn3, Ntrk3, Olfm2, Pacs1, Pacsin1, Pan2, Pard3, Pbx2, Pcdhac2, Pcdhb16, Pcdhga9, Pde8b, Pdpk1, Pdxk, Pdzk1ip1, Peg10,
Per2, Pgm2l1, Pik3cb, Pip4k2b, Pld5, Plekha6, Plekha8, Plppr1, Plxna2, Poc5, Ppargc1b, Ppp1r9a, Ppp2r2a, Ppp3cb, Prkab2, Prkag2, Prkca, Prkce, Prkcg, Prlr, Prss53, Ptchd1, Ptprn, Pxdn, R3hdm4,
Rab27b, Rab6b, Radil, Rapgef2, Rapgefl1, Rasgrp1, Reln, Reps2, Rgs7bp, Ric8b, Rimbp3, Rims1, Rnf150, Rnf157, Rnf32, Rpp25, Rrp1b, Rtn1, Rundc3a, S100pbp, Sag, Samd5, Scg2, Scn2a, Scn8a,
Scrn1, Sema3a, Sertad4, Sez6, Sh3rf2, Shroom2, Sipa1l1, Slc12a6, Slc25a37, Slc38a4, Slc8a3, Slit3, Slmap, Smad3, Smarcd1, Snph, Sntg1, Snx31, Sorcs1, Spcs3, Sprr1a, Srf, St8sia3, Stc1, Strbp,
Stum, Stxbp5l, Syce1, Sycp2, Syngap1, Syt1, Syt10, Syt6, Syt7, Sytl5, Tacc1, Tbc1d30, Tceal7, Tcf7, Tdrd1, Tenm4, Terb1, Tex10, Tgfbr3l, Thpo, Thsd7a, Tiam1, Tle1, Tll1, Tln2,
Tmem120b, Tmem266, Tmem94, Tmod2, Tmtc1, Tnfaip8l1, Top3b, Tpbg, Tpm1, Trank1, Trim2, Ttc19, Ttc39b, Ttc7b, Tubg2, U2surp, Ubald1, Unkl, Usp2, Usp48, Vcan, Vps13a, Vsnl1, Vstm2l, Wdr33,
Wipf3, Xkr4, Zbtb17, Zbtb18, Zdhhc14, Zfp957, Zmym3, Zscan26, Zswim4, Zswim9

Study: PMID:31619545
